Gene list: LJP006 BT20 24H-sirolimus-0.12
Species: Homo sapiens
Database: Enrichr library LINCS L1000 Chem Pert
Set type: genes differentially expressed after treatment with a drug or compound
Resource: https://clue.io/

Up-regulated or higher (70):
ABCA8, ACKR3, ADD3, ASPM, ASPN, BCL2A1, BST2, CDH11, CDKN1C, CREBL2, CRIP1, CX3CL1, CXCL10, CYP26A1, DDAH2, DMD, FEZ1, GABARAPL1, GADD45B, GCC2, GRB7, GRN, H2BC21, HBP1, HMGB2,
HMMR, HMOX1, HNRNPH1, ICAM1, IFI27, IFI6, IFITM1, INSIG1, JADE2, KLHDC2, KLHL24, LTBP3, MAP2K5, MARCKS, MAT2B, MFAP2, MMP14, MMP2, MTUS1, MX1, POSTN, PSIP1, RAB31, RASA1, RBP1,
RBPMS, RELB, RGS5, RPS4Y1, RSRP1, RTN2, SCNN1A, SDC4, SELENOP, SERPINB9, SH3BGRL, SMAD3, SORBS3, TCF7, TFPI2, TGIF1, TPBG, TRAPPC6A, TUBA1A, YPEL5

Down-regulated or lower (76):
ACLY AGT AKR1B10 AKR1C3 ARL4C ASCL1 BNIP3 BZW2 C1QBP CCDC86 CD24 CD36 CLCA2 CSTA CXCL14 CYCS DUSP1 ELOVL6 ENO1 FABP5 FAM216A FBL G0S2 GPI GREM1
GSTM3 HIGD1A HK2 HSPA8 IFRD2 IGKC KRT13 KRT16 KRT6A KRT6B LAPTM4B LRRC59 MAP7 MRPL12 MRPL42 MRPS12 MRPS2 MRTO4 NME1 NOC3L NOL3 NOLC1 NOP56 NOTCH2 OLFM4
PAICS PNP POLD2 POLR2I PPP1R3C PUS7 QPCT RHCG RIOX2 S100A2 S100A6 S100A7 S100A8 S100A9 S100P SERPINB3 SERPINB5 SFN SPINK5 SPRR1A SPRR1B SRM TGFA TM4SF1 TSR1
YTHDF1
